# CPC017 HT29 6H-rs 17053 hydrochloride-10.0

Organism: Homo sapiens
Source: Enrichr library LINCS L1000 Chem Pert
Set type: genes differentially expressed after treatment with a drug or compound
Resource: https://clue.io/

Up-regulated or higher (72):
- TRIM13 (tripartite motif containing 13)
- CASP6 (caspase 6)
- BBIP1 (BBSome interacting protein 1)
- C5 (complement C5)
- ASRGL1 (asparaginase and isoaspartyl peptidase 1)
- TSPAN3 (tetraspanin 3)
- CLEC4A (C-type lectin domain family 4 member A)
- MVB12B (multivesicular body subunit 12B)
- AIRIM (AFG2 interacting ribosome maturation factor)
- PROS1 (protein S)
- ITGB5 (integrin subunit beta 5)
- ARHGAP28 (Rho GTPase activating protein 28)
- SNCA (synuclein alpha)
- EDA (ectodysplasin A)
- JUN (Jun proto-oncogene, AP-1 transcription factor subunit)
- ARHGAP32 (Rho GTPase activating protein 32)
- CLEC7A (C-type lectin domain containing 7A)
- APOE (apolipoprotein E)
- HS3ST1 (heparan sulfate-glucosamine 3-sulfotransferase 1)
- CEP76 (centrosomal protein 76)
- CR2 (complement C3d receptor 2)
- DECR2 (2,4-dienoyl-CoA reductase 2)
- CA12 (carbonic anhydrase 12)
- MAP3K7 (mitogen-activated protein kinase kinase kinase 7)
- AKT3 (AKT serine/threonine kinase 3)
- EP400 (E1A binding protein p400)
- HTR3A (5-hydroxytryptamine receptor 3A)
- ABL1 (ABL proto-oncogene 1, non-receptor tyrosine kinase)
- CACYBP (calcyclin binding protein)
- VAV3 (vav guanine nucleotide exchange factor 3)
- ANXA2P1 (annexin A2 pseudogene 1)
- CALD1 (caldesmon 1)
- RPL39L (ribosomal protein L39 like)
- COQ8A (coenzyme Q8A)
- STX1A (syntaxin 1A)
- DSG2 (desmoglein 2)
- NALF2 (NALCN channel auxiliary factor 2)
- EPPK1 (epiplakin 1)
- PTK2B (protein tyrosine kinase 2 beta)
- CAPN9 (calpain 9)
- GRID2 (glutamate ionotropic receptor delta type subunit 2)
- CBFA2T2 (CBFA2/RUNX1 partner transcriptional co-repressor 2)
- GNL3L (G protein nucleolar 3 like)
- SORBS3 (sorbin and SH3 domain containing 3)
- DLGAP1 (DLG associated protein 1)
- GNB5 (G protein subunit beta 5)
- CACNG4 (calcium voltage-gated channel auxiliary subunit gamma 4)
- NAXD (NAD(P)HX dehydratase)
- CMKLR1 (chemerin chemokine-like receptor 1)
- CLTA (clathrin light chain A)
- CRISP1 (cysteine rich secretory protein 1)
- FBXL6 (F-box and leucine rich repeat protein 6)
- BATF (basic leucine zipper ATF-like transcription factor)
- BET1 (Bet1 golgi vesicular membrane trafficking protein)
- CIZ1 (CDKN1A interacting zinc finger protein 1)
- JPT2 (Jupiter microtubule associated homolog 2)
- CACNA1D (calcium voltage-gated channel subunit alpha1 D)
- CHRDL1 (chordin like 1)
- CFAP45 (cilia and flagella associated protein 45)
- CCL25 (C-C motif chemokine ligand 25)
- CDH3 (cadherin 3)
- ADH5 (alcohol dehydrogenase 5 (class III), chi polypeptide)
- EIF5A (eukaryotic translation initiation factor 5A)
- FAM149B1 (family with sequence similarity 149 member B1)
- NOTCH1 (notch receptor 1)
- CLPX (caseinolytic mitochondrial matrix peptidase chaperone subunit X)
- GPR12 (G protein-coupled receptor 12)
- HSP90B1 (heat shock protein 90 beta family member 1)
- SMC1A (structural maintenance of chromosomes 1A)
- CRK (CRK proto-oncogene, adaptor protein)
- COL1A1 (collagen type I alpha 1 chain)
- ARHGAP33 (Rho GTPase activating protein 33)

Down-regulated or lower (17):
- AURKA (aurora kinase A)
- HFE (homeostatic iron regulator)
- ITCH (itchy E3 ubiquitin protein ligase)
- TCTN3 (tectonic family member 3)
- DCSTAMP (dendrocyte expressed seven transmembrane protein)
- ITM2B (integral membrane protein 2B)
- GNAS (GNAS complex locus)
- KPNA6 (karyopherin subunit alpha 6)
- LAMC3 (laminin subunit gamma 3)
- LILRB3 (leukocyte immunoglobulin like receptor B3)
- GATA3 (GATA binding protein 3)
- CORO1A (coronin 1A)
- FASTKD2 (FASTK mitochondrial RNA regulator 2)
- FUT9 (fucosyltransferase 9)
- BMAL1 (basic helix-loop-helix ARNT like 1)
- SYNRG (synergin gamma)
- GTF2E1 (general transcription factor IIE subunit 1)
